Organism: Homo sapiens
Source: Harmonizome dataset LINCS L1000 CMAP CRISPR Knockout Consensus Signatures
Set type: gene perturbation
Association: gene-gene associations by differential expression of gene A following perturbation of gene B
Measurement: gene expression by L1000 assay

Increased expression (249):
GAPDH, CEMIP, NRN1, AREG, TIMM22, S100A8, CASP2, STC2, S100P, KRT18, EIF2S3, TNFAIP6, MAP1LC3B, MYBPC1, CEBPB, DDIT3, S100A9, DSP, DKK1, ASNS, DNAJB9, IGFBP5, SOX11, BTF3P11, FOXJ3,
HSPA1A, H1-0, THBS2, CFD, USP7, APOD, ABHD4, ADM, TAC1, JMJD6, CHAC1, ZBTB16, TGIF1, KDSR, PADI2, CHPT1, CREBBP, SARAF, ISG20, RNMT, ZFP36L2, BMP7, OPN3, MXRA7, DDIT4,
FABP1, CXCL8, ATP9A, TRIM29, S100A10, UBE2B, SERPINB2, POLR2D, LGALS4, RSL1D1, SPOCK1, STOM, CEBPG, RAB4A, RUBCNL, TRIB3, ARPP19, INHBE, LTF, PITX3, FABP7, OXTR, SIRT3, IRS2, SNHG32,
ASS1, EIF1B, AKR1C2, LBH, HERPUD1, ARID5B, MKNK2, DYNLT3, NOP53, EPCAM, AUTS2, RBM34, FHL1, TNNT1, NAMPT, AVPI1, GLUL, SRPX, RPP38, NEDD9, LARP6, WARS1, LGALS3BP, PERP, BACH2,
PPP2CB, SLC39A14, ARHGEF2, KRT8, ATP5MJ, PLAUR, PRAME, DTX4, GLB1L2, SERPINB5, TNFRSF10B, BHLHE41, CHORDC1, MAOB, SLC30A1, NPC2, SPTBN1, CCL20, CSTA, CNIH1, NFIL3, APOB, C1S, RNF128, CXCR4,
ERGIC3, CTSB, F5, TLK2, C3, P2RX5, CAMK2N1, FOXD1, ABAT, ITGB4, KRT20, PCDH9, RUNX1, ANKRD10, WAC, MS4A3, AKR1C3, F3, SLC2A1, SERPINB1, C8orf33, GNAS, SH3YL1, RRN3, SERPINA1,
VSNL1, AXIN1, SLC7A11, NUP58, PUF60, MICB, RCAN1, CNOT4, MT1X, PCGF1, ERH, GADD45B, YBX3, ANXA1, KRT5, CLIC5, SLC2A3, WDR48, KLHL2, TPD52L1, NUPR1, TFF3, ZNF165, ANKRD11, RND3,
SNRPD2, GDF15, EIF1, TSPAN3, ACP1, ACYP2, ZNF721, SMAD4, PDE4DIP, NDRG1, GPX2, FBXL14, CA2, CACNA1A, GSTO1, TPM4, FKBP14, APOH, HMOX1, PATZ1, EMC3, YES1, EAPP, CEACAM1, TUFT1,
SATB2, KRT23, EIF3H, SLC4A1, RASGRP2, SSR4, CLDN7, CLIC3, ELANE, ADGRG2, TPBG, CSNK1G3, AHSG, ABCB1, TFF1, NR3C1, C14orf132, SNCA, ZNF263, F2RL1, NIBAN1, GPRC5A, MYL1, APOA1, IL32,
HNRNPL, UBB, LAPTM4A, RPL36, PCBP2, PSAT1, SERPINH1, HBD, GNLY, TMEM87A, TRIB1, CX3CR1, IFNGR1, ATMIN, TUBB2B, RBM7, LDB3, RPL14, RELB, TNNC1, EIF4A2, DAZAP2, ELOB, RALB

Decreased expression (248):
SFRP1, POLE2, CD40, MEIS2, TNFSF10, CTSV, RNASE1, CTNNAL1, TOP2A, COL1A2, FGL2, CTSC, HLA-DPA1, TFPI2, WSB1, CPM, ELK3, CLGN, CHGB, COL4A5, PIN1, PER3, CENPE, JCHAIN, DLGAP5,
PDGFRA, FRZB, DUSP5, PBX3, COG2, MS4A6A, COL18A1, GSTA4, DDX42, PALLD, GALC, NUP88, CPB1, MGP, DHRS9, MAGEA3, COL6A2, SPRY4, ZNF586, NELL1, RGS5, NID2, CENPU, ENTPD1, DNAJC12,
PLAT, POLG2, ARID4A, GATM, AKR7A2, SKIC8, ANXA6, NLRP2, SPAG5, COLEC12, TSPAN4, CDC45, ADGRF5, SLC29A1, IDH2, EPB41L3, CILP, UBE2J1, HCLS1, ZDHHC6, PPFIBP2, SLC43A3, BCHE, LAMA5, NFE2L3,
TSPAN12, LAMP5, REC8, ENPP2, ACTN4, DEGS1, LBR, NSMCE4A, GPX3, MDFIC, MLPH, MECOM, CDK5RAP3, MICU2, KNTC1, MGLL, OSBPL3, SERPINB9, PLBD1, NAGA, STUB1, CFH, ADSL, DACH1, GUCY1A1,
CALD1, NBEA, PTGER2, REG1A, DNMT1, IGFBP4, MNS1, SMC4, ARHGDIB, RBPMS, DUSP2, ACADM, PMM2, MAGEA12, SRGN, STK10, ANO10, C2CD5, ZWINT, DHRS1, POP5, LGR4, LIMCH1, EPHX2, LIG1,
FBN1, PSIP1, RPL39L, AKR7A3, TGM2, LIMA1, WASHC5, IPO9, NDNF, CD209, CENPM, NDN, SLC25A1, RAMP1, DLD, RFC2, COL7A1, TRIP13, SPC25, SLC37A4, HOXB6, CCNB2, SRSF1, SULT1C2, CDC7,
RFTN1, MUC4, SDC2, POLA1, SUN1, MAGED1, NINL, HLTF, EPHB2, IFT81, RPS6KA1, STMN1, CXCL14, COL3A1, GRAMD1C, SLC38A6, GTSE1, PDCD6, DAP, ADGRL3, NCOR2, ZNF185, MTG1, HAUS7, MPHOSPH9,
NEFH, ALDH3A2, MLLT11, CASP10, MSMB, HSD17B8, NREP, NETO2, IDH1, DAPK1, AURKB, PLN, RPS6KA5, FNBP1, MCM5, CHODL, WIPF1, SAMHD1, TYMP, CCNH, CDC42EP4, TADA2A, ESR1, CD302, EML3,
PFKL, PLEKHA5, SLC25A13, OIP5, MYBL2, ADAMTS1, C7, FANCL, RRBP1, CDKN2C, HLA-C, NSF, CHST2, HOXB2, ADD3, FSCN1, PTP4A3, PLTP, P4HTM, TRIB2, H1-2, TRMT5, SPON2, TBC1D9, COL4A6,
KLK8, RBL2, GNAO1, PXMP2, QDPR, EAF2, MTRR, DUSP1, TJP2, SIDT2, RARRES2, NVL, HEATR1, CITED2, HNMT, SCARB1, LRPAP1, SMTN, AKR1B1, SMYD2, CTSH, AMDHD2, SLC26A2

Gene list: SF3B1
splicing factor 3b, subunit 1, 155kDa. This gene encodes subunit 1 of the splicing factor 3b protein complex. Splicing factor 3b, together with splicing factor 3a and a 12S RNA unit, forms the U2 small nuclear ribonucleoproteins complex (U2 snRNP). The splicing factor 3b/3a complex binds pre-mRNA upstream of the intron's branch site in a sequence independent manner and may anchor the U2 snRNP to the pre-mRNA. Splicing factor 3b is also a component of the minor U12-type spliceosome. The carboxy-terminal two-thirds of subunit 1 have 22 non-identical, tandem HEAT repeats that form rod-like, helical structures. Alternative splicing results in multiple transcript variants encoding different isoforms. [provided by RefSeq, Jul 2008] (NCBI Entrez Gene Database, 23451)
Link: https://ncbi.nlm.nih.gov/gene/23451
